Organism: Homo sapiens
Source: Enrichr library LINCS L1000 Chem Pert
Set type: genes differentially expressed after treatment with a drug or compound
Resource: https://clue.io/

Up-regulated or higher (68):
PRX GPC1 MSX1 CAPRIN1 GRID2 C6orf62 SPINK2 ITIH3 PTK2B PPP1R14B NFIB NPM1 DTL BBS4 CD33 RPA2 ZYX CDHR1 TAF6 ZNF83 SYNRG ZPBP ABHD5 CDKL3 TCF7
MS4A12 ZNF783 SRC DBP FERMT2 SLC38A6 BMP3 SLC30A10 QKI TM4SF1 RASGRP2 CCNB2 GFPT1 SLC22A1 ZNHIT2 SOD2 PODXL PKLR ALOX5AP NOLC1 MTMR7 ANKRD27 RFPL2 SSTR3 ERC2
CUL5 MVB12B HFE PLPBP DLEC1 GRM4 ANAPC5 DPF2 RASA1 VEGFA ZNF821 ZSCAN12 SLC3A2 FZD9 NPY SNCA COCH LSM14A

Down-regulated or lower (45):
- B3GALT2 (beta-1,3-galactosyltransferase 2)
- ITGB2 (integrin subunit beta 2)
- TIPARP (TCDD inducible poly(ADP-ribose) polymerase)
- CCL18 (C-C motif chemokine ligand 18)
- CHI3L1 (chitinase 3 like 1)
- ATF7IP (activating transcription factor 7 interacting protein)
- CCHCR1 (coiled-coil alpha-helical rod protein 1)
- IKBKE (inhibitor of nuclear factor kappa B kinase subunit epsilon)
- GGA1 (golgi associated, gamma adaptin ear containing, ARF binding protein 1)
- EMC7 (ER membrane protein complex subunit 7)
- AQP1 (aquaporin 1 (Colton blood group))
- BHLHE40 (basic helix-loop-helix family member e40)
- BMP1 (bone morphogenetic protein 1)
- CAPZB (capping actin protein of muscle Z-line subunit beta)
- AGTR2 (angiotensin II receptor type 2)
- HLA-DMA (major histocompatibility complex, class II, DM alpha)
- CLDN7 (claudin 7)
- HLA-DRA (major histocompatibility complex, class II, DR alpha)
- KDELR2 (KDEL endoplasmic reticulum protein retention receptor 2)
- AP1M2 (adaptor related protein complex 1 subunit mu 2)
- BMP8A (bone morphogenetic protein 8a)
- A1CF (APOBEC1 complementation factor)
- EPHA3 (EPH receptor A3)
- AK2 (adenylate kinase 2)
- CDC40 (cell division cycle 40)
- AKR1B1 (aldo-keto reductase family 1 member B)
- CHD7 (chromodomain helicase DNA binding protein 7)
- UBE3C (ubiquitin protein ligase E3C)
- IL13RA1 (interleukin 13 receptor subunit alpha 1)
- PLPP1 (phospholipid phosphatase 1)
- ARID5B (AT-rich interaction domain 5B)
- F11R (F11 receptor)
- USP14 (ubiquitin specific peptidase 14)
- HADHA (hydroxyacyl-CoA dehydrogenase trifunctional multienzyme complex subunit alpha)
- CLEC4M (C-type lectin domain family 4 member M)
- ART3 (ADP-ribosyltransferase 3 (inactive))
- EPHA7 (EPH receptor A7)
- NFKBIE (NFKB inhibitor epsilon)
- AGL (amylo-alpha-1,6-glucosidase and 4-alpha-glucanotransferase)
- ANKRA2 (ankyrin repeat family A member 2)
- CASP2 (caspase 2)
- CFLAR (CASP8 and FADD like apoptosis regulator)
- ELOC (elongin C)
- ARHGAP25 (Rho GTPase activating protein 25)
- CENPS (centromere protein S)

Gene list: CPC013 HA1E 6H-BRD-K05520923-10.0
